Gene set: CRCGN012_HEPG2_24H:P18
Species: Homo sapiens
Database: Harmonizome dataset Carcinogenome Chemical Perturbation Carcinogenicity Signatures
Description: erythrosine 1.25 um perturbation at 24 h in HEPG2 (Carcinogenome)
Set type: small molecule perturbation
Association: gene-small molecule perturbation associations by differential expression of gene following small molecule perturbation
Measurement: gene expression by L1000 assay

Increased expression (24):
ABCC5, RPL39L, CSK, ANO1, PRR15L, STK10, CIAO3, ATP11B, P4HTM, PPARG, DENND2D, INPP4B, GSTZ1, EZH2, RXYLT1, MMP1, TPD52L2, SOCS2, ABHD6, SNX7, SLC9A8, GARRE1, PMM2, TRAK2

Decreased expression (15):
- DNM1L (dynamin 1L)
- CCNB2 (cyclin B2)
- TWF2 (twinfilin actin binding protein 2)
- ZNF586 (zinc finger protein 586)
- LDHD (lactate dehydrogenase D)
- NT5DC2 (5'-nucleotidase domain containing 2)
- CHMP4B (charged multivesicular body protein 4B)
- LOC124907782 (dual specificity protein phosphatase 22)
- HEATR1 (HEAT repeat containing 1)
- RFC2 (replication factor C subunit 2)
- LGMN (legumain)
- CXCL2 (C-X-C motif chemokine ligand 2)
- PDE1B (phosphodiesterase 1B)
- GNA11 (G protein subunit alpha 11)
- MTREX (Mtr4 exosome RNA helicase)
